Silenced gene: TUBA4A
Species: Homo sapiens
Database: CM4AI KOLF21J CRISPRi Gene Perturbation Atlas, Harmonizome

Up-regulated genes (226):
ABLIM1, ACSBG2, ACVRL1, ADAM12, ADAMTSL2, ADM5, AGBL4, AKAP14, ANAPC2, ANG, ANGPTL6, APOBEC4, ARHGAP9, ARHGEF10, ASAP2, B3GNT7, BTNL2, BTNL8, C1orf185, C20orf202, C6orf58, CALML6, CAMTA1, CASD1, CCDC198,
CCN3, CD6, CDK20, CHCT1, CIBAR2, CLCN2, CLDN5, CLEC5A, CLUL1, COMMD10, CPED1, CROCC2, CSF1R, CTF1, CXCL1, CXCR2, DCAF12L2, DCPH1, DDTL, DIAPH1, DLX2, DMBX1, DNAJC10, DPRX, DYNC1I2,
EBF2, EIF2B1, ELFN2, ENTPD2, ERP29, F11, FAM110A, FAM151A, FAM153A, FAM186B, FAM209A, FBXL8, FGF8, FGF9, FIP1L1, FKBP6, FMO2, FNDC5, FSCN3, FXYD7, GAB3, GATA3, GBX2, GGT5, GH2,
GJA5, GNMT, GOLGA6L7, GOLGA8N, GPR137C, GPR149, GPR68, GRHL3, GRIN1, GTSE1, H2BK1, H3C3, HBA1, HERC3, HIGD2B, HLA-DPA1, HNF1B, HNRNPA1L2, HNRNPA2B1, HOXB3, HRH2, HSPB2, IDO2, IFI27, IL10RA,
IL11RA, INHBC, IQCN, ITGA7, ITGAM, JKAMP, KIF13B, KLHL34, L3MBTL3, LAMB2, LCP2, LGALS2, LMNTD2, LOC112694756, LRG1, LTB, LURAP1L, MAP6, MCHR2, METTL4, MICAL2, MIP, MRO, MRTFB, MS4A15,
MUC16, NIM1K, NIPAL1, NKX6-2, NLRP10, NOTCH2NLR, NUCLEOLIN, OASL, OOSP3, OR51I2, OR5A2, OR9H1, OSGIN1, P2RX1, PCDHA8, PCDHGA7, PGBDF, PHOSPHO1, PLD2, PLEKHD1, PLEKHM3, PMP2, PNLDC1, PNLIPRP1, POTEI,
POU4F2, POU5F2, PRAM1, PREX2, PROC, PSCA, RAB3GAP2, RASA1, RD3, RGS13, RGSL1, RHOXF2B, RIBC1, RSPH10B, RTP4, RUNDC1, SBF1, SDR42E2, SERPINE1, SERPING1, SERPINI2, SGK2, SGPP2, SH3PXD2A, SH3TC2,
SLC25A38, SLC25A45, SLC2A2, SLC30A3, SP6, SPACA3, SPAM1, SPATC1, SPDYE2B, SPINT4, SPN, SPNS3, SUPT20HL2, SYAP1, SYCP3, SYNPO, TAMALIN, TATDN3, TBC1D3L, TMEM236, TMIGD3, TMPRSS12, TNR, TPH1, TRIM17,
TRMT112, TRPC5OS, TRPM1, TRPV6, TSPAN8, TTC36, TTC9, TTLL9, UBXN1, UCN, UCP1, UNC5A, UTS2B, VSIR, WNT3A, XPNPEP2, ZAR1L, ZBED6, ZC2HC1B, ZC3H11B, ZNF275, ZNF471, ZNF512, ZNF541, ZNF705D,
ZSCAN16
